Gene set: LJP008 A549 24H-dasatinib-0.37
Species: Homo sapiens
Database: Enrichr library LINCS L1000 Chem Pert
Set type: genes differentially expressed after treatment with a drug or compound
Resource: https://clue.io/

Up-regulated or higher (27):
AKR1C1, AKR1C2, AKR1C3, ANK3, BAMBI, CA12, CES1, CPA3, DEPTOR, EPHX1, FXYD3, FZD7, GPX2, HK1, KAT6B, MUC5B, NTS, PBX1, PTGS2, RAP1GAP, SELENBP1, SLC12A2, SLC1A1, TSKU, TST,
WFDC2, XBP1

Down-regulated or lower (18):
NAV3, GLI2, HOPX, EIF5A, TPM1, MT1M, EFEMP1, SERPINE1, SERPINB2, FOSL1, PTX3, CCN1, LGALS1, CAV1, EMP1, TAGLN, ASNS, CCL2
